# CPC008 MCF7 24H-vu0365114-2-10.0

Organism: Homo sapiens
Source: Enrichr library LINCS L1000 Chem Pert
Set type: genes differentially expressed after treatment with a drug or compound
Resource: https://clue.io/

Up-regulated or higher (67):
TANC2 NOS2 FAH RABEPK NPM3 TIAM1 AQP7 ZWINT PROS1 ZSWIM1 RASGRP2 ABCA5 IDUA ARHGAP25 ADCK2 KCND3 CD40 B9D2 CDC42EP4 HAVCR1 NRP1 FAM149B1 OGFRL1 IFT81 CCL17
NR3C1 ADRA1A TRPV6 ABCA6 SLC26A1 RAB14 CTBP2 OPRM1 BCL2 CAND1 PIGB CLN5 ARHGAP19 BRD3OS TNNT3 CRTAP SGF29 OXCT1 HNRNPA3 LDHA MVB12B DTNA IFNW1 PPWD1 ALG12
BCLAF1 IQCC LGALS4 NR3C2 CYP2W1 CEP76 CAPN10 KCNF1 DTX2 CPNE6 CAND2 KIF22 COMMD8 NRG1 COL4A1 NPM1 PRPF18

Down-regulated or lower (106):
- AASDHPPT (aminoadipate-semialdehyde dehydrogenase-phosphopantetheinyl transferase)
- ABCG1 (ATP binding cassette subfamily G member 1)
- ACTB (actin beta)
- ACTG1 (actin gamma 1)
- AGK (acylglycerol kinase)
- ALDH6A1 (aldehyde dehydrogenase 6 family member A1)
- ALDOA (aldolase, fructose-bisphosphate A)
- ALDOC (aldolase, fructose-bisphosphate C)
- ANK1 (ankyrin 1)
- ANKRD2 (ankyrin repeat domain 2)
- ANKRD36BP2 (ankyrin repeat domain 36B pseudogene 2)
- ANPEP (alanyl aminopeptidase, membrane)
- ANXA3 (annexin A3)
- APOC4 (apolipoprotein C4)
- ARHGAP35 (Rho GTPase activating protein 35)
- ARTN (artemin)
- ASGR2 (asialoglycoprotein receptor 2)
- ASIC3 (acid sensing ion channel subunit 3)
- ASMT (acetylserotonin O-methyltransferase)
- ATN1 (atrophin 1)
- ATP2A3 (ATPase sarcoplasmic/endoplasmic reticulum Ca2+ transporting 3)
- ATP2C1 (ATPase secretory pathway Ca2+ transporting 1)
- BBLN (bublin coiled coil protein)
- BCL6 (BCL6 transcription repressor)
- BEX4 (brain expressed X-linked 4)
- BFAR (bifunctional apoptosis regulator)
- BRCA2 (BRCA2 DNA repair associated)
- C1orf159 (chromosome 1 open reading frame 159)
- CALCRL (calcitonin receptor like receptor)
- CASKIN2 (CASK interacting protein 2)
- CASP10 (caspase 10)
- CCL5 (C-C motif chemokine ligand 5)
- CD3G (CD3 gamma subunit of T-cell receptor complex)
- CD4 (CD4 molecule)
- CD7 (CD7 molecule)
- CDK4 (cyclin dependent kinase 4)
- CDKN1A (cyclin dependent kinase inhibitor 1A)
- CEACAM1 (CEA cell adhesion molecule 1)
- CES3 (carboxylesterase 3)
- CGA (glycoprotein hormones, alpha polypeptide)
- CHD3 (chromodomain helicase DNA binding protein 3)
- CIB2 (calcium and integrin binding family member 2)
- CLEC1B (C-type lectin domain family 1 member B)
- CLEC4M (C-type lectin domain family 4 member M)
- CLEC5A (C-type lectin domain containing 5A)
- CMPK1 (cytidine/uridine monophosphate kinase 1)
- CNOT4 (CCR4-NOT transcription complex subunit 4)
- CPNE3 (copine 3)
- CTRL (chymotrypsin like)
- CYP1A1 (cytochrome P450 family 1 subfamily A member 1)
- DDOST (dolichyl-diphosphooligosaccharide--protein glycosyltransferase non-catalytic subunit)
- DECR1 (2,4-dienoyl-CoA reductase 1)
- DHX9 (DExH-box helicase 9)
- DNAJA2 (DnaJ heat shock protein family (Hsp40) member A2)
- DPF2 (double PHD fingers 2)
- DSP (desmoplakin)
- DUSP3 (dual specificity phosphatase 3)
- E2F4 (E2F transcription factor 4)
- EEF1D (eukaryotic translation elongation factor 1 delta)
- EHMT1 (euchromatic histone lysine methyltransferase 1)
- ELK4 (ETS transcription factor ELK4)
- EXOC2 (exocyst complex component 2)
- FAM117A (family with sequence similarity 117 member A)
- FMO2 (flavin containing dimethylaniline monoxygenase 2)
- FN1 (fibronectin 1)
- FOLH1 (folate hydrolase 1)
- GAP43 (growth associated protein 43)
- GATA3 (GATA binding protein 3)
- GBE1 (1,4-alpha-glucan branching enzyme 1)
- GDNF (glial cell derived neurotrophic factor)
- GH1 (growth hormone 1)
- GHRHR (growth hormone releasing hormone receptor)
- GNPAT (glyceronephosphate O-acyltransferase)
- HAUS7 (HAUS augmin like complex subunit 7)
- HEMK1 (HemK methyltransferase 1, mitochondrial release factors N(5)-glutamine)
- IFNA2 (interferon alpha 2)
- IL1A (interleukin 1 alpha)
- IQGAP1 (IQ motif containing GTPase activating protein 1)
- KAT6A (lysine acetyltransferase 6A)
- KIF14 (kinesin family member 14)
- LAGE3 (L antigen family member 3)
- LBR (lamin B receptor)
- LRRC41 (leucine rich repeat containing 41)
- LSR (lipolysis stimulated lipoprotein receptor)
- MNAT1 (MNAT1 component of CDK activating kinase)
- MYL9 (myosin light chain 9)
- NALF2 (NALCN channel auxiliary factor 2)
- NNT (nicotinamide nucleotide transhydrogenase)
- NRIP1 (nuclear receptor interacting protein 1)
- PGGHG (protein-glucosylgalactosylhydroxylysine glucosidase)
- PIP4K2B (phosphatidylinositol-5-phosphate 4-kinase type 2 beta)
- PLXND1 (plexin D1)
- RAB27A (RAB27A, member RAS oncogene family)
- RALA (RAS like proto-oncogene A)
- RFX5 (regulatory factor X5)
- SIRAL2 (SIR2 antiphage like 2)
- SKIC2 (SKI2 subunit of superkiller complex)
- ST3GAL5 (ST3 beta-galactoside alpha-2,3-sialyltransferase 5)
- TIMELESS (timeless circadian regulator)
- TM9SF3 (transmembrane 9 superfamily member 3)
- TMEM267 (transmembrane protein 267)
- TNIP1 (TNFAIP3 interacting protein 1)
- TOPBP1 (DNA topoisomerase II binding protein 1)
- WIPF2 (WAS/WASL interacting protein family member 2)
- ZNF451 (zinc finger protein 451)
- ZNF586 (zinc finger protein 586)
